CPC012 MCF7 6H-BRD-K86472598-10.0
Homo sapiens, Enrichr library LINCS L1000 Chem Pert

Set type: genes differentially expressed after treatment with a drug or compound
Resource: https://clue.io/

Up-regulated or higher (42):
ADH5, APOE, ASRGL1, BSPRY, C6orf62, CCL25, CCR9, CDHR1, CEP68, CLU, DDB2, DICER1, DTL, ENSA, ERLIN1, FCGR2C, FOXC2, GRID2, HNF4G, HOMER2, HSP90B1, HSPH1, IGHM, ITGA6, JAK1,
KCNF1, KIF5C, LOXL1, MBNL1, MELK, MIA2, NFIB, NREP, PTK2B, QTGAL, RBMS1, REEP5, SH3BP5, SLC27A3, SYNGR3, UBQLN2, ZNF586

Down-regulated or lower (23):
SPAG7 COPB2 HLA-DRA ARID3B BAD GPR161 CDC25B GPD2 EFCAB14 DNAH6 ASMT HOXD10 CTSD TUBB6 GNPAT DAXX EBP CTNNA1 NPRL3 ATP8B2 RAC2 MYO10 ARID5B
